CPC004 HCC515 6H-rs 39604 hydrochloride-10.0
Homo sapiens, Enrichr library LINCS L1000 Chem Pert

Set type: genes differentially expressed after treatment with a drug or compound
Resource: https://clue.io/

Up-regulated or higher (47):
FRMPD1, PSG3, CDV3, H2BC4, BRD3OS, FSD1, CDK10, CLCNKB, IFT122, ZNF10, IL1RN, ADAMTS7, DSN1, CBFA2T2, HUS1, ANK1, TJP1, CBLL1, ACBD3, CCND2, RAD50, ABI2, KIF17, TAF1A, JMJD7,
NPM1, TIPARP, ABCB6, CYP2E1, ETF1, TGM2, DSG2, HUNK, ACP1, DCAF11, ERG28, NPR2, BMP15, ANGPT2, TANK, MTHFD2, TG, ECEL1, KAZN, ARHGAP28, ATP2A3, FGA

Down-regulated or lower (36):
- AMDHD2 (amidohydrolase domain containing 2)
- ANGEL2 (angel homolog 2)
- AOX1 (aldehyde oxidase 1)
- ARHGAP33 (Rho GTPase activating protein 33)
- ARHGAP35 (Rho GTPase activating protein 35)
- ATP2B1 (ATPase plasma membrane Ca2+ transporting 1)
- ATXN7L1 (ataxin 7 like 1)
- AURKA (aurora kinase A)
- BCLAF1 (BCL2 associated transcription factor 1)
- BEND5 (BEN domain containing 5)
- CACNB1 (calcium voltage-gated channel auxiliary subunit beta 1)
- CD47 (CD47 molecule)
- COIL (coilin)
- CYP2A7 (cytochrome P450 family 2 subfamily A member 7)
- DNAAF2 (dynein axonemal assembly factor 2)
- DNAH9 (dynein axonemal heavy chain 9)
- DNAL4 (dynein axonemal light chain 4)
- DOCK6 (dedicator of cytokinesis 6)
- EHD1 (EH domain containing 1)
- EN1 (engrailed homeobox 1)
- EPS8 (EGFR pathway substrate 8, signaling adaptor)
- EVA1B (eva-1 homolog B)
- FAM149B1 (family with sequence similarity 149 member B1)
- FANCI (FA complementation group I)
- FMO2 (flavin containing dimethylaniline monoxygenase 2)
- FOLH1 (folate hydrolase 1)
- GABRB3 (gamma-aminobutyric acid type A receptor subunit beta3)
- GABRG2 (gamma-aminobutyric acid type A receptor subunit gamma2)
- GRM5 (glutamate metabotropic receptor 5)
- HAT1 (histone acetyltransferase 1)
- HGF (hepatocyte growth factor)
- LYRM1 (LYR motif containing 1)
- MISP (mitotic spindle positioning)
- PHKB (phosphorylase kinase regulatory subunit beta)
- WASF3 (WASP family member 3)
- WASHC3 (WASH complex subunit 3)
